Organism: Homo sapiens
Source: Harmonizome dataset Tahoe Therapeutics Tahoe 100M Perturbation Atlas
Set type: drug perturbation
Association: gene-drug perturbation associations by differential expression of gene following drug perturbation
Measurement: gene expression by RNA-seq

Increased expression (100):
- IGFBP3 (insulin like growth factor binding protein 3)
- NDRG1 (N-myc downstream regulated 1)
- PDE10A (phosphodiesterase 10A)
- GBE1 (1,4-alpha-glucan branching enzyme 1)
- FNDC3B (fibronectin type III domain containing 3B)
- EXT1 (exostosin glycosyltransferase 1)
- KCNMA1 (potassium calcium-activated channel subfamily M alpha 1)
- TRIO (trio Rho guanine nucleotide exchange factor)
- PSD3 (pleckstrin and Sec7 domain containing 3)
- VEGFA (vascular endothelial growth factor A)
- ELL2 (elongation factor for RNA polymerase II 2)
- PLOD2 (procollagen-lysine,2-oxoglutarate 5-dioxygenase 2)
- KLF7 (KLF transcription factor 7)
- UBR5 (ubiquitin protein ligase E3 component n-recognin 5)
- NAV2 (neuron navigator 2)
- SPOCK1 (SPARC (osteonectin), cwcv and kazal like domains proteoglycan 1)
- ITGA2 (integrin subunit alpha 2)
- RUNX1 (RUNX family transcription factor 1)
- GRB10 (growth factor receptor bound protein 10)
- WWTR1 (WW domain containing transcription regulator 1)
- EFNA5 (ephrin A5)
- FBXL7 (F-box and leucine rich repeat protein 7)
- PRELID2 (PRELI domain containing 2)
- KDM4C (lysine demethylase 4C)
- VEGFC (vascular endothelial growth factor C)
- COL5A1 (collagen type V alpha 1 chain)
- TMEM165 (transmembrane protein 165)
- YEATS2 (YEATS domain containing 2)
- HMGA2 (high mobility group AT-hook 2)
- GLIS3 (GLIS family zinc finger 3)
- PTK2 (protein tyrosine kinase 2)
- LTBP1 (latent transforming growth factor beta binding protein 1)
- SLC5A3 (solute carrier family 5 member 3)
- RBMS3 (RNA binding motif single stranded interacting protein 3)
- KMT2C (lysine methyltransferase 2C)
- TRPS1 (transcriptional repressor GATA binding 1)
- PDE4D (phosphodiesterase 4D)
- ZSWIM6 (zinc finger SWIM-type containing 6)
- SBF2 (SET binding factor 2)
- ASAP1 (ArfGAP with SH3 domain, ankyrin repeat and PH domain 1)
- PDLIM5 (PDZ and LIM domain 5)
- DOCK7 (dedicator of cytokinesis 7)
- DLG1 (discs large MAGUK scaffold protein 1)
- RERE (arginine-glutamic acid dipeptide repeats)
- PTPRM (protein tyrosine phosphatase receptor type M)
- PTPRG (protein tyrosine phosphatase receptor type G)
- RIGI (RNA sensor RIG-I)
- ERRFI1 (ERBB receptor feedback inhibitor 1)
- SUPT3H (SPT3 homolog, SAGA and STAGA complex component)
- FNIP1 (folliculin interacting protein 1)
- LRCH3 (leucine rich repeats and calponin homology domain containing 3)
- NAV1 (neuron navigator 1)
- NKAIN3 (sodium/potassium transporting ATPase interacting 3)
- ANKRD28 (ankyrin repeat domain 28)
- CDH13 (cadherin 13)
- TENT4A (terminal nucleotidyltransferase 4A)
- GSK3B (glycogen synthase kinase 3 beta)
- AHNAK (AHNAK nucleoprotein)
- PDE8A (phosphodiesterase 8A)
- JARID2 (jumonji and AT-rich interaction domain containing 2)
- MRTFA (myocardin related transcription factor A)
- FMNL2 (formin like 2)
- NUMB (NUMB endocytic adaptor protein)
- ZCCHC7 (zinc finger CCHC-type containing 7)
- PPP2R3A (protein phosphatase 2 regulatory subunit B''alpha)
- PHLDB2 (pleckstrin homology like domain family B member 2)
- BTBD9 (BTB domain containing 9)
- HIVEP2 (HIVEP zinc finger 2)
- IMMP2L (inner mitochondrial membrane peptidase subunit 2)
- SLC6A6 (solute carrier family 6 member 6)
- DPYD (dihydropyrimidine dehydrogenase)
- CPQ (carboxypeptidase Q)
- EPHB1 (EPH receptor B1)
- FER (FER tyrosine kinase)
- ATXN1 (ataxin 1)
- PICALM (phosphatidylinositol binding clathrin assembly protein)
- TTC28 (tetratricopeptide repeat domain 28)
- PRKN (parkin RBR E3 ubiquitin protein ligase)
- RICTOR (RPTOR independent companion of MTOR complex 2)
- HP1BP3 (heterochromatin protein 1 binding protein 3)
- PRR16 (proline rich 16)
- SLC8A1 (solute carrier family 8 member A1)
- ASPH (aspartate beta-hydroxylase)
- FAM219A (family with sequence similarity 219 member A)
- NBEAL1 (neurobeachin like 1)
- MMAB (metabolism of cobalamin associated B)
- MED13L (mediator complex subunit 13L)
- COL7A1 (collagen type VII alpha 1 chain)
- TRAM2 (translocation associated membrane protein 2)
- PRKCA (protein kinase C alpha)
- VCL (vinculin)
- MRPS6 (mitochondrial ribosomal protein S6)
- ZNF644 (zinc finger protein 644)
- CNOT1 (CCR4-NOT transcription complex subunit 1)
- KDM7A (lysine demethylase 7A)
- SMYD3 (SET and MYND domain containing 3)
- ANTXR2 (ANTXR cell adhesion molecule 2)
- ZBTB20 (zinc finger and BTB domain containing 20)
- HMBOX1 (homeobox containing 1)
- FBN1 (fibrillin 1)

Decreased expression (100):
- VIM (vimentin)
- MT2A (metallothionein 2A)
- SERPINE1 (serpin family E member 1)
- GAPDH (glyceraldehyde-3-phosphate dehydrogenase)
- SPARC (secreted protein acidic and cysteine rich)
- HSPA5 (heat shock protein family A (Hsp70) member 5)
- TMSB10 (thymosin beta 10)
- PABPC1 (poly(A) binding protein cytoplasmic 1)
- FN1 (fibronectin 1)
- HSP90B1 (heat shock protein 90 beta family member 1)
- CALR (calreticulin)
- FTH1 (ferritin heavy chain 1)
- FTL (ferritin light chain)
- ENO1 (enolase 1)
- LDHA (lactate dehydrogenase A)
- PTMA (prothymosin alpha)
- COL1A1 (collagen type I alpha 1 chain)
- HSP90AB1 (heat shock protein 90 alpha family class B member 1)
- COL1A2 (collagen type I alpha 2 chain)
- B2M (beta-2-microglobulin)
- LGALS1 (galectin 1)
- HSP90AA1 (heat shock protein 90 alpha family class A member 1)
- CXCL8 (C-X-C motif chemokine ligand 8)
- RPS8 (ribosomal protein S8)
- IER3 (immediate early response 3)
- ITGB1 (integrin subunit beta 1)
- TPM4 (tropomyosin 4)
- SLC39A14 (solute carrier family 39 member 14)
- EEF2 (eukaryotic translation elongation factor 2)
- RPL35A (ribosomal protein L35a)
- RPLP0 (ribosomal protein lateral stalk subunit P0)
- ICAM1 (intercellular adhesion molecule 1)
- EIF1 (eukaryotic translation initiation factor 1)
- CADM1 (cell adhesion molecule 1)
- MT1X (metallothionein 1X)
- CALU (calumenin)
- RPL12 (ribosomal protein L12)
- RPS6 (ribosomal protein S6)
- STC1 (stanniocalcin 1)
- POTEF (POTE ankyrin domain family member F)
- RPL23 (ribosomal protein L23)
- UBC (ubiquitin C)
- CALM1 (calmodulin 1)
- PKM (pyruvate kinase M1/2)
- RACK1 (receptor for activated C kinase 1)
- RPS19 (ribosomal protein S19)
- RPL11 (ribosomal protein L11)
- RPL8 (ribosomal protein L8)
- RPL19 (ribosomal protein L19)
- CD44 (CD44 molecule (IN blood group))
- YBX1 (Y-box binding protein 1)
- CTSB (cathepsin B)
- ACTG1 (actin gamma 1)
- MAP1B (microtubule associated protein 1B)
- CSDE1 (cold shock domain containing E1)
- S100A6 (S100 calcium binding protein A6)
- TOP2A (DNA topoisomerase II alpha)
- LOC112694756 (uncharaterized LOC112694756)
- YWHAZ (tyrosine 3-monooxygenase/tryptophan 5-monooxygenase activation protein zeta)
- S100A10 (S100 calcium binding protein A10)
- PFN1 (profilin 1)
- CYB5R3 (cytochrome b5 reductase 3)
- RPLP1 (ribosomal protein lateral stalk subunit P1)
- VCAN (versican)
- RPL7 (ribosomal protein L7)
- RPS12 (ribosomal protein S12)
- UQCRB (ubiquinol-cytochrome c reductase binding protein)
- RPL18 (ribosomal protein L18)
- HNRNPA2B1 (heterogeneous nuclear ribonucleoprotein A2/B1)
- ANXA2 (annexin A2)
- MARCKS (myristoylated alanine rich protein kinase C substrate)
- S100A9 (S100 calcium binding protein A9)
- TPT1 (tumor protein, translationally-controlled 1)
- TPI1 (triosephosphate isomerase 1)
- INHBA (inhibin subunit beta A)
- HMGA1 (high mobility group AT-hook 1)
- HSPD1 (heat shock protein family D (Hsp60) member 1)
- TMSB4X (thymosin beta 4 X-linked)
- TM4SF1 (transmembrane 4 L six family member 1)
- ALCAM (activated leukocyte cell adhesion molecule)
- POSTN (periostin)
- NAMPT (nicotinamide phosphoribosyltransferase)
- RPL36 (ribosomal protein L36)
- YWHAE (tyrosine 3-monooxygenase/tryptophan 5-monooxygenase activation protein epsilon)
- HLA-B (major histocompatibility complex, class I, B)
- HLA-A (major histocompatibility complex, class I, A)
- RPS11 (ribosomal protein S11)
- RPL28 (ribosomal protein L28)
- NPM1 (nucleophosmin 1)
- PSMA7 (proteasome 20S subunit alpha 7)
- DDIT4 (DNA damage inducible transcript 4)
- SH3BGRL3 (SH3 domain binding glutamate rich protein like 3)
- VDAC1 (voltage dependent anion channel 1)
- RPS14 (ribosomal protein S14)
- IFITM3 (interferon induced transmembrane protein 3)
- PDIA3 (protein disulfide isomerase family A member 3)
- RPS3 (ribosomal protein S3)
- TIMP1 (TIMP metallopeptidase inhibitor 1)
- RPS16 (ribosomal protein S16)
- CANX (calnexin)

Set: Carbidopa (monohydrate)_HS-578T
Carbidopa (monohydrate) perturbation in HS-578T cell line (Tahoe Therapeutics)
